# PLCL1

Organism: Homo sapiens
Source: Harmonizome dataset LINCS L1000 CMAP CRISPR Knockout Consensus Signatures
Set type: gene perturbation
Association: gene-gene associations by differential expression of gene A following perturbation of gene B
Measurement: gene expression by L1000 assay

phospholipase C-like 1.  (NCBI Entrez Gene Database, 5334)

Increased expression (250):
TXNDC9, TCTA, POSTN, SKAP2, CCNB1, CASP10, CLDN3, CEMIP, THBS1, ASS1, SKIC8, PUF60, PCP4, COL11A1, EPCAM, KRT19, SC5D, ELN, ACAT2, CCNA2, COMP, PBK, ITGAE, CPE, KRT20,
MARCKS, PITX3, THBS2, CPB1, PAPSS2, H2AX, FABP7, SLC25A46, SOSTDC1, FRZB, HOXD1, INHBA, LRRC15, NDNF, RAB32, CIAPIN1, TIMP3, TEX10, ENC1, AGAP1, CRABP1, ESRP1, PCSK1, CLCA1, ARMCX5,
FAR2, DHRS2, PLXNC1, CCN2, PLS3, ICAM2, GAS6, LOX, STEAP1, XIC, VCAM1, HOXA5, CXADR, UBE2E3, WT1, ZG16, NCAM1, ATP5F1C, MUC2, CDC45, SGPP1, PTPRD, RAD21, ST6GALNAC5, MS4A12,
PDCD10, CASP1, TIMM8B, LOC283683, NR1D2, TCEAL9, CXCL14, SATB2, DACT1, PEG10, ITGBL1, SRPRA, FOLR1, LYPD1, ATP5MG, BCAT2, MBL2, RGS1, CA4, EGR2, KCTD12, ARMCX2, GLS, FAM171A1, LYN,
SFRP4, RGS4, ACP5, SEPTIN10, AGT, ID4, EXPH5, ISLR, TMSB15A, DOK5, POLR2D, CTSK, KCTD14, CPVL, MLF1, NOX1, TYROBP, CEP15, TFDP2, MICAL2, GCG, GUCY1B1, TEX30, SULF1, PTBP3,
TDRD7, CLEC7A, ADGRL2, ORC4, ACAA2, DDX10, EVI2A, ASPN, GGH, ST14, SERPINI1, CCNE2, TYRP1, BHLHE41, BARD1, LAMP5, LACTB2, SGCE, MRPL19, CGRRF1, P3H2, NECTIN3, ZMIZ1, CYC1, MSRB1,
ATF1, CDH11, NDFIP1, RAB15, PDGFD, LYRM2, NUDT21, FCGBP, YWHAH, RBM3, MRPL13, TFPI2, GTPBP8, CDKN3, LCN2, BGN, HERPUD1, HLA-DQA1, MTMR2, ASNS, ILF2, BMP4, HSPA14, CNNM4, PTS,
CPM, PON3, ACOX2, CADM1, MRPL48, NKX2-1, THAP12, DHCR24, THEM6, RPA3, SPINK4, SOWAHC, SCG5, ZWILCH, IFT52, TBX2, UBE2V2, RHOBTB3, RELB, TRIM36, NTAQ1, DACH1, TRIP13, EPB41L4B, SFPQ,
NEFH, MYL12B, PRMT2IP, HPRT1, FAIM, MAGI2, CDCA4, DLAT, UXS1, EDIL3, ZFAND1, GALNT6, CEBPD, FABP1, CAB39, TMEM70, LANCL2, XYLT1, SNRNP25, EXT1, UFD1, GOLT1B, SDHD, MXRA8, CEP70,
PLK2, PTN, MAPK1, LGR4, AP2A2, SMC1A, SQLE, SPATS2L, YME1L1, ARMCX1, ABHD11, OLFM4, MRPS18A, PIMREG, NDUFS4, UCHL3, PCOLCE, ZIC1, PSMD2, CLEC3B, MAD2L1, CYP1B1, MRPS30, CTDSP2, CCT5

Decreased expression (250):
AKR1B10, SFRP1, RPS4Y1, PBX1, STOM, SRC, FXYD3, CAV1, SIK1, HSPB8, TCN1, GJA1, APOD, MEIS1, FABP5, S100A8, COL7A1, MT1H, FLNA, MT1G, FABP4, CLU, DMTF1, KCNN4, PRP4K,
PDE4B, TGM2, COL4A2, IGFBP5, MSX1, EIF5A, PNISR, COL15A1, MPO, ZNF185, ACTG2, COL4A5, CRISP3, LUC7L3, DUSP5, IRS2, ELK3, SORBS1, RSRP1, PSAP, MT2A, GBP2, CDK14, CSRP3, LPP,
EEF1A2, BTG1, PWP1, NBEAL2, MUC5B, KRT13, IGF2BP3, TFF3, ADAM28, DNAJA3, DST, EFEMP1, CST7, SCGB2A2, TESC, MMP9, KAT2B, KANK1, SLCO4A1, DES, GABBR1, SERPINB9, IL1RN, MACF1, NKG7,
MT1HL1, RAB13, UPK1B, VWF, PALMD, ACADVL, MT1X, DRAM1, TCAF1, PLTP, RGCC, KDM5D, TNC, NT5E, CREB3L2, SORD, ITGA3, ALCAM, SH3BGRL, CA12, SLC16A1, INHBB, SRPX, FOXF1, ITGB4,
ADIRF, IL33, WSB1, LYST, RHCG, YBX3, MT1E, ZMYND8, KRT23, PSCA, PLA1A, CD200, SERPINA3, SLC25A37, APOL1, ADM, SERPINB3, ZEB1, SLC2A1, SERPINB5, DNAJB6, RBM26, TBL1X, SERPINB2, GLUL,
MAPKAPK2, CNTN1, CST1, DMD, GSAP, GOLGA4, TRIM16, CHRDL1, SNHG14, TOB1, P4HB, G0S2, PRAME, NOP53, NEAT1, DUSP4, DDX17, SCPEP1, ADAM19, TLR4, CEBPB, ZNF83, ABCF1, NKTR, TBX3,
IGFBP2, SRSF4, TIMM9, HEATR1, CSAD, CALD1, C3, PEBP1, ENO2, TNFRSF10B, GTF2H2B, LRP4, CXCL1, SLAMF1, POLG2, GPX3, ATP2A2, CYP4F3, TM4SF4, COL4A1, CLDND1, CRCT1, BASP1, CPS1, AMIGO2,
KLK11, ANO1, ACTN1, GALNT7, SLC75A1, CREG1, SCAF4, CNN1, SRSF11, TBC1D8, WEE1, RASSF2, S100A9, WNT5A, RNASET2, TIMP1, TNFAIP2, GABARAPL1, TAF1D, ATP2B4, SHC1, SMAD3, NSDHL, MAVS, ECI2,
MKNK2, PILRB, DGKA, VNN1, SIRPA, ACKR3, ETNPPL, NPAS2, EIF2S3, HAL, ARG1, SPOCK1, KDM7A, ZFP36L1, CSRP2, MKRN1, BCHE, ZCCHC2, AADAC, ACSF2, GSDME, MAOB, NINL, SLC24A3, CCNL2,
ABLIM1, ALDH3A1, PLCB4, TFF1, PKD1P1, GUCY2C, ARID4B, SLC6A8, EIF1AY, GPI, ESF1, C7, NSFL1C, CAV2, SOX9, ACTB, IGFBP4, KRT6A, PKP1, PIEZO1, RPIA, DEFB4A, TAL1, BCAR3, EEF2

Link: https://ncbi.nlm.nih.gov/gene/5334
